Organism: Homo sapiens
Source: Enrichr library L1000 Kinase and GPCR Perturbations
Set type: genes differentially expressed after knockdown, knockout, mutation or overexpression of the named gene
Resource: https://clue.io/

Up-regulated or higher (300):
ABHD6, ACR, ADH1A, ADPRH, ADRA1A, AIRE, AIRIM, ALG12, ALX3, ANGEL1, ANKRD10, ANKZF1, APOL5, ASCL3, AXIN1, BAP1, BMP10, BTN2A2, C22orf31, C2CD3, CAMK4, CAPN10, CASP9, CBL, CCDC33,
CCDC40, CCNA1, CCT8, CD22, CD5, CD68, CDKN1B, CDON, CFAP43, CFAP45, CHD1, CHD4, CHML, CHST5, CLEC3B, CNOT9, CNTN5, COA7, COL4A1, COL4A3, COPE, CPT2, CPVL, CRHR2, CRYAA,
CRYBG2, CRYGB, CTCF, CXCR5, CYP1A1, DCAF7, DCTPP1, DCUN1D1, DGKI, DHCR7, DHDDS, DIP2A, DKFZP547G183, DMTF1, DNAAF11, DNAJC4, DOCK6, DPH5, DTWD1, EAPP, EFHC2, EGR2, EHF, EIF2B4, ELL2,
ENY2, EPB41L4A, EPM2A, ERBB4, FAM53C, FASLG, FBXO22, FGF16, FGF22, FLJ11292, FLJ11710, FLJ20712, FOLH1, FOXI1, FOXRED2, FTSJ3, GABRQ, GABRR1, GADD45G, GALR1, GAS8-AS1, GGT1, GJA9, GJC2, GLP2R,
GP2, GPATCH8, GPER1, GPRASP3, GRB10, GRIA3, GRM2, GSK3A, H2AC25, H3C12, H4C4, HAUS2, HCRTR1, HDLBP, HLCS, HMGN2, HMGXB3, HOOK1, HPR, HSD17B7, HSF4, HSPA12A, HSPA6, HUNK, IFNB1,
IFT27, IGHG1, IL22, IL3, INE1, INTS3, ISG20L2, ITGB4, ITGB8, ITPKC, KCNJ13, KCNJ4, KCNMA1, KDM4D, KDM6B, KIAA0753, KIR2DL1, KLK2, LARS1, LIAS, LINC00328, LINC02249, LMO4, LMOD1, LOC647070,
LRRC8D, MAGEA8, MAGOH2P, MAMLD1, MAP2K5, MAP3K13, MAP9, MAPKAPK5-AS1, METTL25B, MICU1, MNAT1, MOG, MRPS7, MSH3, MTERF3, MTUS2, NAT2, NDST3, NMT1, NOL8, NPR1, NR1I2, NUCLEOLIN, NUDT7, NYX,
OMG, OR3A3, OR7A5, OTUD4, PAX7, PCID2, PDE3A, PDE4C, PDE7B, PEX16, PHF20, PI15, PI4K2A, PIGF, PKIG, PLOD3, PLS1, PMFBP1, PNO1, POLI, POLR1B, POLR2D, POM121L2, PPP1R9A, PPP2R1A,
PRDX2, PRELP, PROZ, PRR34, PRRG3, PSORS1C1, PWAR5, RBFA, RBMX2, RDH8, RPGR, RPL24, RPL28, RPL35, RPL35A, RPL37, RPL7, RPLP2, RPRD1A, RPS13, RPS23, RPS3A, RPS6KA6, RRP12, RUNX1,
SALL2, SARDH, SCAND2P, SCD, SCLY, SEC63, SERPINA3, SERPINC1, SHC1, SIGLEC7, SIRT7, SLC10A2, SLC19A4P, SLC25A20, SLC2A4, SLC6A5, SMA4, SMIM14, SNAPC3, SND1, SNX1, SOX11, SPATA6L, SPG21, STAP2,
STXBP6, TAAR5, TAPT1, TAS2R14, TBC1D22A, TERF1, TEX11, TF, TIGD6, TINF2, TM9SF2, TMCO6, TMEM238L, TMEM94, TOX, TPD52L2, TPMT, TREML2, TRIM15, TRIM46, TTC38, TTI2, TTLL5, TTTY15, TWNK,
UBIAD1, UBR7, URB1, USP2, USP9Y, VPS4B, WDR73, WFS1, WNT6, WNT8B, WRNIP1, XCL1, YY2, ZBBX, ZC3H7B, ZFP69B, ZNF154, ZNF160, ZNF304, ZNF460, ZNF638, ZNF764, ZNF835, ZSCAN2, ZZEF1

Down-regulated or lower (300):
ABO, ACTN1, ADRA1D, ADRB3, AFF3, AGBL5, AGTR2, ALDOA, ALDOAP2, ANAPC15, ANKS1B, AP1S2, API5, APPBP2, ARFIP2, ARMH3, ART4, ASXL1, ATF5, ATP4B, ATP8B3, ATXN7L1, BCL2, BCL2L1, BEST2,
BFSP2, BICRAL, BIRC5, BLVRA, BMP4, BRAP, BRDT, BRIP1, BSCL2, BTBD2, BTN2A3P, BTN3A1, BUB1, C8A, CABP5, CALCOCO2, CAPN11, CBARP, CCDC25, CCDC81, CCDC86, CCNB1, CCT6B, CD44, CDH16,
CDK13, CDX4, CENPN, CEP41, CGGBP1, CKM, CLCNKB, CLDN5, CLIC4, CMPK1, CNGB1, CNTFR, CNTLN, COA1, COMMD9, CPSF1, CSTF2T, CTSE, CYP2A7P1, CYP2U1, DCLRE1B, DCTN1, DCTN3, DDX43, DENND2D,
DIP2C, DIRAS2, DKFZP586I1420, DNAJC13, DOCK10, DSTYK, DUSP14, DUX4L8, EEIG1, EMC6, ENOPH1, ENTPD2, EPN1, EPOR, EXOC7, FBXL2, FBXO7, FGF23, FILIP1L, FOXL1, FPGS, FXN, GAN, GATA2, GATA3,
GBE1, GFI1B, GMEB1, GNA11, GRM1, GSN-AS1, GSPT1, H1-1, H3C3, HACD3, HARS1, HIF1A, HLA-DRB4, HMGXB4, HOXB6, HTR5A, ID2B, IFNA6, IFT122, IFT140, ILK, ILRUN, INCENP, INSRR, KANK3,
KAT7, KCNAB3, KCNH4, KCNN1, KCNN4, KDM1A, KIR3DX1, KLHDC10, KLHL1, KLK13, KPLCE, KRT76, KRT83, LANCL2, LIMK2, LMO1, LOC400084, LOC646934, LTB4R, LZTS1, MAPK4, MAPK8, MAPK8IP3, MARCHF3, MATN3,
MELTF, MGAT5, MICU2, MIP, MOSPD2, MPIG6B, MUC1, MYH13, N4BP2L1, NEU3, NEUROG1, NFE2L2, NKX6-1, NMUR1, NSG2, NTN3, NUP160, NUP88, OPRM1, OR10C1, OSBPL3, OTOF, OVGP1, PAFAH1B1, PARVB,
PAX5, PCBP3, PCDHA5, PCDHB1, PCNX1, PDCD1LG2, PDE6A, PDE6G, PECAM1, PFDN1, PGAM1, PHKG1, PICALM, PISD, PKD1, PLA2G10, PLEKHH3, PLXNA1, POLL, POLR2I, POU3F4, PPIP5K1, PPIP5K2, PPP1R15A, PPT2,
PRDM16, PREB, PRM1, PRUNE1, PSMA2, PSMB3, PSTPIP2, PTH1R, PVALB, QTGAL, RAB1B, RAB3GAP2, RAPGEFL1, RBM17, RBPJL, RFNG, RNF220, RNF38, RNH1, RNMT, ROS1, RPP30, RUNX3, SAP30BP, SAXO6,
SCCPDH, SCTR, SCYL3, SFRP4, SH3GLB1, SHANK1, SLC12A6, SLC16A5, SLC16A8, SLC18A3, SLC22A2, SLC24A1, SLC26A6, SMARCD1, SMARCE1, SNAP91, SNRNP25, SNX19, SOCS6, SOX12, SOX14, SPAG7, SPTBN2, SS18, SS18L1,
STAU2, STMN1, STRN, SUPT20H, SYK, SYNGR3, SZT2, TAOK2, TBC1D10B, TCL6, TFDP1, TGFBRAP1, THAP3, TIAL1, TIMCC, TJP1, TKTL1, TMEM160, TMEM50A, TNIP1, TNK2, TP63, TPGS2, TPO, TPSAB1,
TPSB2, TRAFD1, TRBV10-2, TREH, TRHDE, TRMU, TROAP, TRPC3, TRPC7, UBE2A, UBE3C, VOPP1, WASHC4, WDR47, WIPF2, XPO6, ZC2HC1A, ZNF175, ZNF222, ZNF267, ZNF518A, ZNF771, ZNF79, ZNF839, ZP2

Gene set: AKT3 knockdown 96h HT29
